# MCF7 BRD4770 100NM 24H

Organism: Homo sapiens
Source: Enrichr library Sciplex Drug Perturbation Signatures 2025
Set type: genes differentially expressed after treatment with a drug or compound
Resource: https://jaspar.elixir.no/

Up-regulated or higher (497):
SLC35E3, SH3GL1, INIP, KRTAP11-1, ARHGAP5, SEMA4B, MYL6, DENND1B, SSNA1, RBMX, SULF2, TRAFD1, ITPR2, ZMYND8, MRPS27, WDR89, PRTFDC1, UFL1, ANKS1B, SPOPL, FOXA1, VKORC1L1, UACA, RAB31, HEATR6,
ATXN2, AP1G1, MIDEAS, NUCB2, NCAM2, CST3, FHIT, CYB561A3, RSRC1, CD81, ATXN7, NINL, H3-3B, FDPS, SQLE, SEC24B, RBM3, RAPH1, RYBP, KPNA3, SSU72, DST, MUC1, GNB1, CELSR2,
STAG2, NXNL2, MALRD1, EZH2, TLK1, PRKAR2A, SLC24A3, CDC25C, HSPB1, SLC39A6, KDM6A, SERPINA2, SACK1B, UPF3B, YWHAZ, ZMYND11, NEK8, BASP1, SEC16A, RALGAPA2, TMEM192, ADCY1, TPM4, TPM3, NFAT5,
ZNF687, ANK3, ELP2, DSPP, PPIA, PDAP1, ESYT1, LYPLAL1, ARIH1, PPDPF, PRKCSH, EI24, PHC3, NIPAL2, USP48, ABHD12, PAWR, DIP2C, MAP3K1, SNRPB, LY6E, VSIG10, RABEP1, CELF1, KIAA1549,
FBXL5, MCM4, APBB2, MLLT3, SMIM14, TKT, AUTS2, CRYL1, AP5S1, NHLRC3, NDUFB10, BIRC6, DCAF5, ATP9A, CES2, GK5, TRERF1, GOLM2, DNAJB6, CHLSN, CALR, CHPT1, MSI2, TUFT1, PKM,
ACAP2, MARCKS, SLTM, CPLANE1, NPTN, GDI2, CDC42BPB, ERCC1, MAST4, ATF7IP, LGALS3, ATP2B1, CHD3, TM7SF2, GPS2, CDC42SE1, ARL15, ZNF611, CD59, POMGNT1, EPS15, PRLR, EXOC6B, TMED2, CTNND2,
ATP6V1G1, GNPDA1, WWP1, MYH9, COMT, SLC25A1, TMED10, ITPKC, CSRP1, WDR33, CEMIP2, NAT8, PCMT1, RAD23A, MRPS18A, AP2S1, SAP18, ULK1, MANF, ENTREP1, NAA40, HMGN1, SPAG9, H2AZ1, TMEM260,
SUMO2, RBM12B, ZSWIM6, YWHAB, PARD6B, IGF2R, TTC39B, UBR1, IWS1, MED15, THOC7, RHOT1, IFT74, NUDT3, PTMA, SHISA9, MAVS, GAN, SLC38A1, ZNF217, CAPNS1, YWHAQ, G2E3, RPL35, ZNF786,
PIK3R1, SAMD1, TPI1, RBM23, TGOLN2, CLASP1, CHTOP, DRAM1, CTBP2, CAV1, RGS6, JTB, HERC1, RPS23, GPATCH4, VMP1, ETF1, DEAF1, RPL19, PTPRF, ORAI2, ITPK1, ABLIM1, KATNA1, DCP2,
GALNTL6, SLC25A24, REV3L, CRY1, MYL12B, CERS2, INO80D, MYH14, TLK2, ATP2B4, RPS13, PLCB1, CLSTN2, TAX1BP1, ZNF43, CD63, ENO1, ABHD2, TMEM168, RASAL2, HNRNPUL1, SSH2, CHSY1, UCP2, CAPZB,
ZFHX3, PEDS1, DUSP18, TAB2, SCD, GSTM3, CSDE1, TMEM164, XRN2, MFSD11, EP400, WNK1, NKTR, DNMBP, VCL, CDK5RAP2, SSR2, KRT8, RPL7, TEX14, GNB2, SET, TAC4, PIK3CB, MEAF6,
DIP2B, ELAPOR1, EXOC4, TFF3, KLHDC3, TOP2A, ACTG1, SLC44A2, CALU, HDGF, TRIM37, BAG3, CREBBP, GREB1L, SESTD1, NCAPD2, BSG, JADE3, WDR44, RPS9, PHACTR4, TBC1D9, ZNF804B, CYFIP1, ERBIN,
SLC38A2, KIAA0319L, LGALS12, EMC10, ZFAND3, CRKL, PHF21A, SSBP2, GPR137C, RBM47, TXNIP, CD9, CPE, AHNAK, TJP1, ESRRG, SFTPA2, RPS20, QPRT, RPL38, FCHSD2, MAST2, MOGS, TTF1, LAPTM4B,
IGSF1, FOXK2, PXDN, POTEF, RABL6, PARP4, SLC35H1, SERPINA3, BRIP1, TPX2, ARPP19, PTPRJ, RUNX1, MAP3K3, CKAP2, HPCAL1, FRMD3, GTF3A, STK38, HNRNPL, LMNA, VGLL4, FUBP3, DCDC2, CD151,
VDAC2, TAOK1, FAM168B, PRCC, ATRNL1, SPC25, ARHGAP35, QSER1, MTCH2, RHOBTB3, KDELR1, STK26, CPA6, LRP10, BRK1, PCLO, NHSL1, STARD13, PBX1, HSPH1, SIPA1L3, HUWE1, EIF2AK3, TANC1, ELF2,
FANCI, GOLPH3, FLNB, RHBDD3, SPTBN2, RPS17, ARFGEF1, GINM1, EMP2, KHSRP, COG5, SLC30A5, EIF5B, REEP5, RAB14, RPL18A, LOC112694756, ERBB4, MBTPS1, EEF1A2, GOT2, ROCK2, TRIO, RCOR1, MAGI3,
CCDC142, ERMP1, RPL30, EVPL, KLHDC10, NOTCH3, ARID2, TRIR, STYXL1, RPS3, NRCAM, AXIN1, SLC30A9, BARD1, FAM168A, TMCC1, XIAP, TANC2, HSCB, UBXN4, CXXC5, ASTN2, CALM1, RERE, EXOSC10,
SDC1, BAZ2B, MYOF, ELAVL1, MGAT4A, COP1, MAZ, CALCR, COL4A5, IFI6, MPRIP, MRPL19, ERGIC3, CBX1, ATP5F1B, AMFR, FOXP1, R3HDM2, DEK, CEP135, GPATCH2, SMARCB1, PPP3CA, FNIP2, TMBIM6,
H2AC6, LARGE1, MACF1, MACC1, PPP1CB, TAOK3, MRRF, COL18A1, GIPC1, DROSHA, LONRF2, PPP1R15B, PLAT, PPM1A, RC3H1, SPATA13, GRID1, FGD4, AP2M1, MRTO4, YES1, NME4, ERMAP, SYNCRIP, SLC20A1,
TACC1, USP1, PHF20, PCBP3, EIF4G1, CHST15, ATMIN, ADGRG6, ZGRF1, POLR1A, AARS1, ADIPOR2, TMEM181, ADAT1, ALDH5A1, SLC2A4RG, SGMS1, KANK2, NDUFB11, TNPO1, SLC27A4, HIF1A

Down-regulated or lower (499):
RBFOX2, TTL, ADARB1, RRM2, PRKG1, EPC1, STAU1, ZC3H18, GRHL2, ZC3HAV1, POLR1B, GLG1, PTPRA, CLSTN1, RANBP10, PRPF38B, TMEM41A, ABCA2, ZDHHC12, FNBP4, KPNA6, HS3ST3A1, NAALADL2, YME1L1, CCT3,
DDR1, SENP5, KDM2A, FTO, DHDDS, ZKSCAN1, RSF1, URM1, GPATCH8, AGAP1, CTNNA1, OPA3, GPR107, SLF2, UBL4A, HSP90AA1, SP3, UBR5, MAP3K9, MAPT, TRAPPC9, PRKRIP1, ATP5MC2, AFF4, SYPL1,
APP, TRAF3, GSE1, TRIP12, ILF2, POLK, KPNB1, ATOSA, LAPTM4A, ZNF431, LNPEP, ASCC3, FAM193A, SDK1, NECAB1, TTC3, BCL9L, DNAJC11, CTSD, AREG, NACC1, RPS14, ANKLE2, NAP1L1, DTNA,
TECPR2, NPRL3, NOSIP, CELSR1, POLR2L, PLEC, SMAD3, ATP11A, AK3, STC2, USP13, CLMN, ST8SIA4, BMP7, FHIP1A, GPATCH2L, IGBP1, HNRNPK, CREB1, RPS12, SMCHD1, PPP2R5E, VAC14, MED13L, RAD21,
MAPK3, RPL36, GNAQ, JARID2, COL5A1, UBE3C, ZNF789, NT5C2, RALA, PIP4K2A, SRGAP2, FANK1, QRICH1, CAMK1D, XBP1, ECPAS, STRN, DOP1B, UBE2E2, MED12L, PKP4, ERICH1, ZNF518A, ANP32B, PAFAH1B1,
LPP, KRT80, FNDC3A, PPP1R13B, L2HGDH, FAF1, DDX17, IPO11, TBL1XR1, GCC2, NCOA2, RPL5, NUP107, EPHA4, LIN52, CPSF3, RBM14-RBM4, AHI1, WASHC5, SERINC1, PKN2, DNAJB14, MTSS1, CCNI, RTN4,
NR3C1, IGF1R, YWHAE, RAB7A, GATAD2B, ZNF675, PRTG, SERINC5, PPM1G, NASP, DLG1, PRKAG1, FGF13, HS6ST3, GPHN, TRIM56, NUP155, SIL1, AKR7A2, CSTPP1, CUEDC1, MECOM, NAA25, MIDN, POLE,
PREX1, PSMD12, ADAMTS19, MAP4, PRKCA, FASN, RPS6, DYNC1H1, PMEPA1, PPA1, KAZN, SCARB2, PCNX2, MACROD2, SYT10, ELOF1, DNAJC2, TBCD, POGZ, USP34, MYO16, RPLP1, MBNL1, ALCAM, RALGAPA1,
VEZT, RPL13A, BLTP3A, SON, MAML2, SPTAN1, LMAN2L, AKAP9, EEF2, SYNGR2, ZMYM2, CANX, MIB1, SLC7A2, B4GALT5, SPPL2A, SERBP1, ACSL3, ZNF652, FANCC, CDK4, NUFIP2, JPT1, DICER1, TMEM245,
GALNT6, NDUFAF6, KIF5B, MRTFA, GMDS, TBC1D16, SLC25A2, RREB1, PABPC1, EEF1B2, PROSER3, PPIB, HNRNPC, DHX15, TLE1, JUP, NEMF, ERCC6L2, REEP3, VTI1A, GATA3, EXT1, NIBAN2, LLGL2, CHD8,
PSMB5, AZIN1, CDC14A, SYTL2, IBTK, STX16, EPB41L5, MTDH, LAMP2, ZNFX1, DDB2, GALNT11, KMT2C, MICU2, ABCA5, UGDH, ASH1L, BCAS4, BBX, STK4, SCAF8, FRYL, PDS5A, RFX3, SLCO3A1,
NAA15, TMPRSS4, ARID1A, NHERF1, NRBP1, DFFA, BPTF, ANAPC10, ATXN2L, MYH10, HECW2, CPEB3, NOL10, BICDL1, SYNE2, CTTN, EPRS1, CENPB, LIMS1, PPP4R3A, SUPT6H, SEC11A, HELZ2, TRPS1, APPBP2,
WDHD1, QSOX1, CHD9, CDC42SE2, ADAR, MACROD1, ENAH, NRF1, MTR, PSD3, PHIP, RPS24, TCF12, PCNX1, MAP7, CYRIB, SRGAP2B, ITGA2, ABHD3, EYA3, IMMP2L, SSR1, MIPOL1, MIS18BP1, DHTKD1,
GPC6, TMEM87A, WSB1, DNAJC1, LDLRAD4, AP3B1, LRIF1, RFWD3, EVL, HMCN1, LRMDA, MDM4, IQANK1, LRRFIP1, RTN4RL1, ACTN4, KAT6B, VPS13B, CLDN3, ENSA, SRPK2, NUP153, NOS1AP, KRT18, ABTB2,
CYP1B1, BRWD1, FOXRED2, SLC67A2, SNX25, MTG2, DNPEP, WASL, ANKRD17, MBD5, UBXN2A, SVIL, SENP7, RPS19, MDM2, SMURF1, NDUFAF2, MBTD1, MAML3, CAMSAP2, RNASE1, VAV2, NHP2, PSMB7, REPS1,
NUP160, YY1, USP32, POM121C, LRP1B, KCNK1, MEIS2, MLPH, TMEM167A, RAB22A, CAMK2D, BMPR2, ATP8B1, THRB, RPL27, TENT2, GFPT1, STRBP, GNGT1, BCAP29, NCOR1, SMARCC1, N4BP3, TNKS, RAB3GAP2,
SEC23B, FBXL20, TMEM120B, TOP3A, KCNK6, MKI67, CDK13, MPHOSPH9, SKA2, RPLP2, HDLBP, GNS, WWOX, SPOP, AGR2, TMED8, XPO1, NSD2, AGGF1, TUBD1, AK1, NR6A1, LDLR, ITGB4, TSC22D1,
ATXN7L1, TTLL10, TRIM25, EIF4G3, GCN1, RPS2, TRIM28, SIK3, AMBRA1, CADPS2, MKLN1, SNRNP200, RERG, ADGRV1, ESR1, CABLES1, USP3, METTL2A, PI4KB, GALNT3, LRP8, CUL3, ZFYVE28, WDR26, UVRAG,
BAZ1A, SLC12A2, UBE3D, MYO9A, ORC5, PCDH7, SLC39A9, GRN, PDIA6, SEMA3C, IPO9, NQO1, MYO9B, THADA, GFRA1, ZNF407, MORF4L1, GSTCD, MTCL2, HSP90AB1, ANKRD11, TAF7, TRAPPC10, CCNY, SNTB2,
TTC19, DTNBP1, WAC, HMMR, SPIRE2, INPP4B, TAF3, RPS18, WIPF2, UBE2L3, DIAPH3, NPM1, NDC1, SFPQ, RAD51B, CNOT1, TULP4, AFF1, NRDC, MYO1E, FAF2, LARP4B, MAPK1, LSM14A
